GSE81796 0 V 3 ENZALUTAMIDE HUMAN
Homo sapiens, Enrichr library RummaGEO DrugPerturbations 2025

Study: GSE81796
Set type: genes differentially expressed after treatment with a drug or compound
Resource: https://rummageo.com/

Up-regulated or higher (5):
- MC1R (melanocortin 1 receptor)
- PABPC1L (poly(A) binding protein cytoplasmic 1 like)
- PNPLA7 (patatin like domain 7, lysophospholipase)
- KCNJ4 (potassium inwardly rectifying channel subfamily J member 4)
- CSMD2 (CUB and Sushi multiple domains 2)

Down-regulated or lower (26):
ANAPC15, ARHGEF26, CPVL, DHFR, ENDOD1, FAM180A, GHR, GRAP2, GSR, MAK16, MAOA, MFSD2A, MYBL2, NCBP1, NKX3-1, PARP1, PRIM1, SGO1, SPATA3, STK39, SYPL2, TCOF1, TMPO, TPTEP2-CSNK1E, TRIM60,
WNT7B
